ZNG1B
Homo sapiens, CM4AI KOLF21J CRISPRi Gene Perturbation Atlas, Harmonizome

Up-regulated genes (249):
ABCA9, ACADL, ACRBP, ACSL6, ADAM11, ADGRE3, AGO1, AHSG, AKAP14, AKAP9, AKR1E2, ALDH3B1, ALK, AMBP, AMIGO1, ANGPTL6, ANGPTL8, ANKRD2, AP1M1, ARHGAP20, ASB12, ATOH7, BFSP2, BIRC3, BMP5,
BMP8A, BTN1A1, C10orf90, C11orf96, C12orf71, C21orf58, C5AR2, CABLES2, CACNA2D4, CAMK2A, CASS4, CATSPERH, CBFA2T3, CCDC187, CCDC38, CCR8, CD226, CD300LG, CD53, CD79A, CD8B, CEBPA, CELF3, CES4A, CFAP61,
CFAP73, CFP, CHERP, CHI3L2, CHRM4, CHSY3, CIAO2A, CLEC19A, CLEC1A, CLK3, CNTN5, CNTNAP4, COL8A1, CPO, CRIPT, CS, CTNNA1, CTXN2, CWH43, CXorf58, CYLC1, CYSLTR1, DAND5, DCAF12, DCAF12L2,
DCLK2, DDT, DHRS7C, DLX4, DNAAF6, DNAH11, DNAJB5, EEF1AKMT2, EFNB1, EMC4, FADS6, FAM193B, FES, FIBIN, FLACC1, FOXD1, FXR1, GABRA1, GABRR1, GALP, GCOM1, GFI1B, GIPC1, GLIPR1L2, GLUD2,
GLYCTK, GNAT2, GP1BA, GPR34, GPR75, H2AZ2, H4C14, HBM, HMGB4, HNF1A, HSPB6, HSPB9, IFFO2, IFI6, IFNL4, IGFL3, IL11, IL17C, IL19, IL32, IRF5, IRX1, ISM2, ITGB5, IZUMO4,
KANK4, KCNK15, KCTD19, KDM4C, KLHL41, KRT17, KRT222, LDLRAD2, LGSN, LHFPL7, LRRC10B, LRRC32, LRRC40, LRRC61, LRRN4, LTB, LY6G6D, LY6S, MAL, MATCAP2, MLC1, MS4A10, MS4A12, MTCP1, MYO3B,
NAA35, NAPSA, NME5, NR2E1, NUDCD1, NUP153, OPTC, OR2F1, OR2L2, OR9A2, P2RX2, PCDHB1, PDE11A, PDE1B, PGR, PHGDH, PHLDA2, PHYHIPL, PKDREJ, PKHD1L1, PLCB2, PLGLB2, PMP2, POLI, POLR3A,
POPDC2, PPP1R18, PRB1, PRICKLE4, PRTN3, PTCRA, PTGER4, PTGS2, PTPN20, PYGO1, RAMP3, RBBP8NL, RHCG, RIN1, RIPK4, RP1, RSAD2, RTP1, S100A14, S100A16, SAMD15, SCN2A, SCNN1G, SELL, SERPINB4,
SERPINB8, SERTM2, SLC10A6, SLC17A7, SLC22A9, SLC39A12, SLC4A9, SLC6A3, SMIM28, SMO, SP100, SPACA9, SPAG9, SPATA31H1, SPINK7, SPRN, SRD5A2, SRR, STOX1, SYTL5, TBX20, TENT5D, TEX38, TFCP2, THUMPD1,
TIPE2, TMEM147, TMEM229B, TMOD4, TPRX1, TSPAN1, TUBA4B, TUBAL3, TUBB1, UBE2U, UBL3, UFSP1, UPK1A, VN1R1, WDR31, WNT16, ZACN, ZAP70, ZG16B, ZNF514, ZNF534, ZNF582, ZNF831, ZNRF1
